Organism: Homo sapiens
Source: Enrichr library LINCS L1000 Chem Pert
Set type: genes differentially expressed after treatment with a drug or compound
Resource: https://clue.io/

Up-regulated or higher (84):
- KRT6B (keratin 6B)
- CCN2 (cellular communication network factor 2)
- STON1 (stonin 1)
- COX7A1 (cytochrome c oxidase subunit 7A1)
- LAMA3 (laminin subunit alpha 3)
- G0S2 (G0/G1 switch 2)
- RFTN1 (raftlin, lipid raft linker 1)
- DSP (desmoplakin)
- BCL11A (BCL11 transcription factor A)
- LAMP3 (lysosome associated membrane protein 3)
- AMOTL2 (angiomotin like 2)
- TNFRSF10B (TNF receptor superfamily member 10b)
- GREM1 (gremlin 1, DAN family BMP antagonist)
- DUSP1 (dual specificity phosphatase 1)
- PDCD4 (programmed cell death 4)
- THBS1 (thrombospondin 1)
- AREG (amphiregulin)
- IRS2 (insulin receptor substrate 2)
- WNT5A (Wnt family member 5A)
- PLAGL1 (PLAG1 like zinc finger 1)
- CADM1 (cell adhesion molecule 1)
- KRT14 (keratin 14)
- LAMB3 (laminin subunit beta 3)
- DKK1 (dickkopf Wnt signaling pathway inhibitor 1)
- GPR137B (G protein-coupled receptor 137B)
- LY75 (lymphocyte antigen 75)
- CLEC3B (C-type lectin domain family 3 member B)
- FBN1 (fibrillin 1)
- AMIGO2 (adhesion molecule with Ig like domain 2)
- SPATA20 (spermatogenesis associated 20)
- CRYAB (crystallin alpha B)
- TUBB6 (tubulin beta 6 class V)
- ATF3 (activating transcription factor 3)
- CCN1 (cellular communication network factor 1)
- SYNM (synemin)
- SPINK2 (serine peptidase inhibitor Kazal type 2)
- FGFR2 (fibroblast growth factor receptor 2)
- MAFF (MAF bZIP transcription factor F)
- CKM (creatine kinase, M-type)
- SEMA3C (semaphorin 3C)
- IGF2BP2 (insulin like growth factor 2 mRNA binding protein 2)
- CD40 (CD40 molecule)
- EFEMP1 (EGF-like fibulin extracellular matrix protein 1)
- PRDX4 (peroxiredoxin 4)
- ST6GALNAC2 (ST6 N-acetylgalactosaminide alpha-2,6-sialyltransferase 2)
- MXRA5 (matrix remodeling associated 5)
- NFIB (nuclear factor I B)
- EOGT (EGF domain specific O-linked N-acetylglucosamine transferase)
- SDC4 (syndecan 4)
- CSTA (cystatin A)
- MOXD1 (monooxygenase DBH like 1)
- DKK3 (dickkopf Wnt signaling pathway inhibitor 3)
- MRC2 (mannose receptor C-type 2)
- COQ8A (coenzyme Q8A)
- STOM (stomatin)
- PLCB4 (phospholipase C beta 4)
- EGFR (epidermal growth factor receptor)
- ARID5B (AT-rich interaction domain 5B)
- IGFBP7 (insulin like growth factor binding protein 7)
- CCND1 (cyclin D1)
- JAG1 (jagged canonical Notch ligand 1)
- GSPT2 (G1 to S phase transition 2)
- ID3 (inhibitor of DNA binding 3)
- ZFPM2 (zinc finger protein, FOG family member 2)
- S100A7 (S100 calcium binding protein A7)
- ANXA1 (annexin A1)
- ITGAV (integrin subunit alpha V)
- MYL2 (myosin light chain 2)
- SPINK1 (serine peptidase inhibitor Kazal type 1)
- TUBA1A (tubulin alpha 1a)
- LAMC2 (laminin subunit gamma 2)
- TXNIP (thioredoxin interacting protein)
- CXCL14 (C-X-C motif chemokine ligand 14)
- CHI3L1 (chitinase 3 like 1)
- FHL1 (four and a half LIM domains 1)
- ALDH5A1 (aldehyde dehydrogenase 5 family member A1)
- HSD11B1 (hydroxysteroid 11-beta dehydrogenase 1)
- DUSP4 (dual specificity phosphatase 4)
- HOPX (HOP homeobox)
- SPRR1B (small proline rich protein 1B)
- MME (membrane metalloendopeptidase)
- SPRR1A (small proline rich protein 1A)
- SPRR3 (small proline rich protein 3)
- SOX4 (SRY-box transcription factor 4)

Down-regulated or lower (42):
VEGFA, INSIG1, SPAG4, SPTSSA, FASN, P2RX5, DDIT4, NKX3-1, STEAP1, AKR1C2, SCARB1, MPPED2, CA12, DHCR7, CHST1, PON2, AZGP1, DCLK1, NEFM, AKR1C1, GPI, ASRGL1, MYO5C, ADM, CAST,
ENO2, SCD, PIK3R1, MAP7, MSMB, NRIP1, GUCY1A1, WFDC2, HMOX1, ME1, NAV3, SOX9, NEFL, GNA11, HOXC6, CCDC86, BHLHE40

Gene set: LJP006 HME1 24H-ZSTK-474-0.12
